Gene list: BRD-K67868012_PI-103_HME1_24_h_3.33_um
Species: Homo sapiens
Database: Harmonizome dataset LINCS L1000 CMAP Signatures of Differentially Expressed Genes for Small Molecules
Set type: small molecule perturbation
Association: gene-small molecule associations by differential expression of gene following small molecule perturbation
Measurement: gene expression by L1000 assay

Increased expression (121):
- MXI1 (MAX interactor 1, dimerization protein)
- MAF (MAF bZIP transcription factor)
- TPP1 (tripeptidyl peptidase 1)
- VWF (von Willebrand factor)
- NEAT1 (nuclear paraspeckle assembly transcript 1)
- NOP53 (NOP53 ribosome biogenesis factor)
- IMPDH2 (inosine monophosphate dehydrogenase 2)
- AMFR (autocrine motility factor receptor)
- EML3 (EMAP like 3)
- ANKRD36B (ankyrin repeat domain 36B)
- 1060P11.3
- H2AC25 (H2A clustered histone 25)
- SULT1C2 (sulfotransferase family 1C member 2)
- PECAM1 (platelet and endothelial cell adhesion molecule 1)
- AREG (amphiregulin)
- VNN1 (vanin 1)
- RGS10 (regulator of G protein signaling 10)
- MEF2C (myocyte enhancer factor 2C)
- COL4A5 (collagen type IV alpha 5 chain)
- SYNE3 (spectrin repeat containing nuclear envelope family member 3)
- CFD (complement factor D)
- AOX1 (aldehyde oxidase 1)
- ETHE1 (ETHE1 persulfide dioxygenase)
- SAT1 (spermidine/spermine N1-acetyltransferase 1)
- CFLAR (CASP8 and FADD like apoptosis regulator)
- PTGER4 (prostaglandin E receptor 4)
- F13A1 (coagulation factor XIII A chain)
- LTA4H (leukotriene A4 hydrolase)
- HMGA2 (high mobility group AT-hook 2)
- IFITM1 (interferon induced transmembrane protein 1)
- SH3BGRL (SH3 domain binding glutamate rich protein like)
- CCDC92 (coiled-coil domain containing 92)
- EIF2S3 (eukaryotic translation initiation factor 2 subunit gamma)
- NPC1 (NPC intracellular cholesterol transporter 1)
- SPINK1 (serine peptidase inhibitor Kazal type 1)
- SNHG32 (small nucleolar RNA host gene 32)
- RIOK3 (RIO kinase 3)
- PLAAT3 (phospholipase A and acyltransferase 3)
- FAR2 (fatty acyl-CoA reductase 2)
- PLEKHA5 (pleckstrin homology domain containing A5)
- SQSTM1 (sequestosome 1)
- F2RL1 (F2R like trypsin receptor 1)
- SOD2 (superoxide dismutase 2)
- HBP1 (HMG-box transcription factor 1)
- ZNF277 (zinc finger protein 277)
- FXR1 (FMR1 autosomal homolog 1)
- NUPR1 (nuclear protein 1, transcriptional regulator)
- IRS2 (insulin receptor substrate 2)
- LEFTY1 (left-right determination factor 1)
- EGFR (epidermal growth factor receptor)
- OLFM4 (olfactomedin 4)
- FYN (FYN proto-oncogene, Src family tyrosine kinase)
- PNMA2 (PNMA family member 2)
- LMOD1 (leiomodin 1)
- TIMP2 (TIMP metallopeptidase inhibitor 2)
- LETMD1 (LETM1 domain containing 1)
- EID1 (EP300 interacting inhibitor of differentiation 1)
- QARS
- POLR1D (RNA polymerase I and III subunit D)
- CDK5RAP3 (CDK5 regulatory subunit associated protein 3)
- IDS (iduronate 2-sulfatase)
- CD200 (CD200 molecule)
- ST13 (ST13 Hsp70 interacting protein)
- EIF4B (eukaryotic translation initiation factor 4B)
- SPATA20 (spermatogenesis associated 20)
- GRN (granulin precursor)
- PROM1 (prominin 1)
- ITPR3 (inositol 1,4,5-trisphosphate receptor type 3)
- CAMLG (calcium modulating ligand)
- CNPPD1 (cyclin Pas1/PHO80 domain containing 1)
- GULP1 (GULP PTB domain containing engulfment adaptor 1)
- NPIPB3 (nuclear pore complex interacting protein family member B3)
- CDC42BPA (CDC42 binding protein kinase alpha)
- TFPI (tissue factor pathway inhibitor)
- IGF2BP2 (insulin like growth factor 2 mRNA binding protein 2)
- ANXA4 (annexin A4)
- SPOCK1 (SPARC (osteonectin), cwcv and kazal like domains proteoglycan 1)
- CREB1 (cAMP responsive element binding protein 1)
- RGS5 (regulator of G protein signaling 5)
- PCGF2 (polycomb group ring finger 2)
- CALB1 (calbindin 1)
- PRUNE2 (prune homolog 2 with BCH domain)
- HLA-E (major histocompatibility complex, class I, E)
- VAT1 (vesicle amine transport 1)
- TGFB1I1 (transforming growth factor beta 1 induced transcript 1)
- IRF6 (interferon regulatory factor 6)
- IGF2R (insulin like growth factor 2 receptor)
- DIAPH2 (diaphanous related formin 2)
- NCF2 (neutrophil cytosolic factor 2)
- FOXN3 (forkhead box N3)
- PTHLH (parathyroid hormone like hormone)
- MAGEA3 (MAGE family member A3)
- IGBP1 (immunoglobulin binding protein 1)
- RAMP1 (receptor activity modifying protein 1)
- CD55 (CD55 molecule (Cromer blood group))
- MME (membrane metalloendopeptidase)
- AHNAK (AHNAK nucleoprotein)
- BHLHE41 (basic helix-loop-helix family member e41)
- MYO1D (myosin ID)
- KCNMA1 (potassium calcium-activated channel subfamily M alpha 1)
- MLPH (melanophilin)
- CYB561 (cytochrome b561)
- IGF1R (insulin like growth factor 1 receptor)
- CD24 (CD24 molecule)
- LAMA3 (laminin subunit alpha 3)
- CYBB (cytochrome b-245 beta chain)
- MTMR11 (myotubularin related protein 11)
- RNASET2 (ribonuclease T2)
- MYH11 (myosin heavy chain 11)
- FZD5 (frizzled class receptor 5)
- NDRG1 (N-myc downstream regulated 1)
- EFEMP1 (EGF-like fibulin extracellular matrix protein 1)
- ATM (ATM serine/threonine kinase)
- MAOA (monoamine oxidase A)
- ST6GALNAC2 (ST6 N-acetylgalactosaminide alpha-2,6-sialyltransferase 2)
- CKB (creatine kinase B)
- PKP2 (plakophilin 2)
- CDK19 (cyclin dependent kinase 19)
- TFPI2 (tissue factor pathway inhibitor 2)
- ABCA1 (ATP binding cassette subfamily A member 1)
- DUSP4 (dual specificity phosphatase 4)

Decreased expression (141):
LMNB1, LAPTM4B, COPB2, POLR3K, CDCA8, TIMELESS, HMGCS1, DHCR24, IDI1, MCM5, CKS1B, PCLAF, TXN, SKP2, PARP2, RFC5, DEPDC1, EMP2, UBE2C, S100A2, RNASEH2A, SUV39H1, BIRC5, DTL, EBP,
PTTG1, TRIP13, MELK, PLK1, CRABP2, AKAP7, RPA3, LPL, MCM6, MAD2L1, AURKB, POLE2, RACGAP1, CKS2, EZH2, SUB1, VRK1, SERPINH1, STMN1, CDKN3, POP5, ASF1B, YKT6, HMMR, NCAPG2,
INSIG1, TCL1A, TYMS, CCNE1, NME1, KPNA2, CDC7, AKR1B10, ZWINT, CDC25A, TUBB4B, SPC25, SPDL1, AQP3, HSPA5, FEN1, RFC3, NQO1, CKAP2, NCAPG, PSME2, NET1, GINS2, PBK, TACC3,
TMPO, TUBB6, CENPA, SMC2, SHCBP1, KIF20A, BTG3, FOXM1, CD69, GCLM, GBP1, KIF18B, NUSAP1, ACSL1, RGS1, AURKA, CCNF, MYCBP, CDK1, CDC20, CIT, CDCA3, UBE2S, SCML1, APOBEC3B,
TNC, HAT1, TOP2A, LMO4, IARS1, BUB1, SRSF7, DDIT4, PLAC8, SNRPG, SMC4, CENPF, MCM10, MCAM, CDC6, DNAJC9, NAT1, TFDP1, PCNA, GINS1, MSMO1, ASPM, KRT10, H2AX, RRM2,
NDC80, SNRPB, CENPE, DLGAP5, TPX2, CCNA2, DONSON, CENPU, TK1, CDC25B, AUTS2, ROBO1, CCR7, TUBB3, KRT5, CNN3
